Organism: Homo sapiens
Source: Harmonizome dataset LINCS L1000 CMAP Chemical Perturbation Consensus Signatures
Set type: small molecule perturbation
Association: gene-small molecule associations by differential expression of gene following small molecule perturbation
Measurement: gene expression by L1000 assay

Increased expression (196):
WFS1, CERK, CHMP1A, TTI1, ROGDI, CNP, TMEM158, FNBP1L, PPP2R5B, HAGH, SRRD, REG3A, NFE2, TBXA2R, PIP5K1C, RAB11FIP5, CXCR2, PAIP2B, KLK1, POLE, PRR5, MPRIP, IER2, CDADC1, PACSIN2,
VCL, RIC8B, ZBTB7A, LDLRAP1, TUBG2, RAP1GAP2, POU2F3, PAFAH2, UBE2L3, ZNF234, SCLY, MCAT, TAS2R9, TRAIP, DRD4, PTPRA, C1QTNF1, PPY, ABCB9, CDIPT, MLF2, RPS6KA1, WRAP53, EIF2B4, KIAA0930,
TAF4, UBE2O, PDPK1, STK38, PIAS4, TTC38, MYBL1, GTF3C1, DUSP7, PPY2P, IFT27, GNA12, VPS4A, DMTN, RNF40, CTSW, MAP3K3, ZMIZ1, IL11RA, ECHS1, MAGEB2, SLC48A1, DEGS1, TP53I11, REEP4,
HCRTR1, CENPT, SPECC1L, CYTH4, TMEM51, AHDC1, PPP2R5D, PPARD, SLC12A1, LMAN2L, SLC26A6, PLA2G12A, SETD3, HCK, EFHD2, ESRRB, TRMU, REG1B, NCDN, DACH1, NAA40, RBL1, ABHD6, CCR3, NACAD,
PIGQ, TNFRSF1A, CELA3A, CSNK1G2, H2BC21, TMEM184B, KBTBD11, DNMT3B, CDKL5, PRKCA, DOCK3, SPACA1, BEGAIN, NBL1, CBX7, BLM, PSMC3IP, TRAPPC12, SLC13A1, VSX1, CCND3, UNG, MAPK8IP2, GAS2L1, DRD3,
PIMREG, XRCC6, ATP6V0A1, SYNJ2BP, TLE2, WRNIP1, SLC16A3, NAGA, SLC4A3, INPP5K, ECEL1, HIF1AN, CPA4, RASSF1, POLR3G, LZTR1, AKR7A2, SMTN, IDH3B, DRD2, DDRGK1, ADCY10, CNPPD1, SCO2, KL,
HSPA12A, DUSP26, SLC5A1, SEPTIN6, GAK, PARP12, DMWD, SUOX, IFNA2, ATP6V0E2, CD2BP2, CACNA1I, ZDHHC8BP, PICK1, GPR25, SLC12A9, CAPRIN2, VASH1, SLC6A8, FBXL18, MMRN2, DGS2, ZMYM1, RNF187, H1-0,
NHLRC2, ACP3, CILK1, ADO, TXN2, MINK1, USP48, MCM5, DPEP2, PNMA2, SCN4A, OR2B2, XKR8, EXO1, KLF10, OR2J3, SLC46A3, DPEP1, NRDE2, PRR13, CDH4

Decreased expression (253):
NNT, NFKB1, GABPB1, ZNF274, RPS8, NMD3, ATG5, RSL24D1, SLC39A6, PSMA1, SCP2, ACYP2, SERPINB10, ELF1, TINF2, NAPG, TRMO, YAF2, DCTN6, CTAGE9, SCAF8, RSRC1, H2AZ2, LARP7, MYC,
ZNHIT3, DAZAP2, RPS27L, RPL10A, ARK2N, RPL5, ACOT13, ANKRD12, RBM7, CD69, ABT1, TMEM126B, ABITRAM, BPNT2, MAP3K2, FUZ, LMAN1, WASHC5, PSMA2, HOXB2, RPL24, PSMB7, MED28, GNAI3, RPL35A,
KAT5, RCHY1, ZBTB35, COMMD10, NDUFV2, RDX, CLEC2B, CD48, DSG3, FOLR2, SIAH1, SLPI, TPRKB, PAX8, C11orf58, RPL17, SCCPDH, RPS16, RPS3A, TRIM13, GML, TM2D1, MMP19, NSA2, RPL14,
USP16, NPM1, PRKRA, PSMD10, UIMC1, STK17B, LAMTOR5, DPM1, RBBP8, ZMYM5, ZNF33B, RHEBP1, CDC50A, BTF3, FGA, CYB5R4, PSMD12, POLR1F, RGS1, ILF2, RPS6, RBM3, CHP1, ID2, IER3IP1,
SLC41A3, IPO7, NIPAL2, MYO5A, MUC5B, PSMA3, NDUFS4, SEM1, FGL1, NAA35, TSPAN6, LAMTOR3, RPL3, CSNK1G3, NRAS, CCKAR, IFNGR1, KLHL12, YBX3, HIKESHI, DPP3, RAB9A, TMEM243, SELENOP, SPART,
MATR3, DGCR11, TANK, PIGP, ELAVL1, PSMC6, EBAG9, PDE4DIP, TRMT11, DUSP10, CPA3, TMEM14B, RANBP9, TNFRSF9, KYAT3, NUBP1, BTG1, SNRPB2, AHR, CHMP1B, SH3GLB1, EEF1E1, PDHB, RNF39, KALRN,
FNDC3A, RPL26L1, MRPL48, C3, B2M, PPA1, TGIF1, BCL6, CYTIP, PPIB, ZC3H7A, ITGB8, EXOSC8, CREM, SAMSN1, LUC7L2, COPS2, TMED10, DLG1, SNTB1, HDC, SQLE, BNIP2, NUPR1, P2RY10,
DNAAF1, SREK1, NUDT3, PRDX4, RAD23B, ZNF516, POLI, MAGOH, UBE2V2, RIT1, RNF146, TFB2M, PMF1, RPL29, BCCIP, RAB27B, TJP2, FGG, RPS7, CCNG1, SMAD4, MED6, SDHB, UBL3, MAP3K19,
ANKHD1, CD80, RPL35, TPGS2, CSNK1A1, HPS5, WEE1, ADAM28, RPS6KB1, BTG3, AKR1C2, TSC22D3, ARL6IP5, CAPN7, PIGC, TTC33, PSMB4, UFL1, TMEM230, TMEM267, KRT5, S100A2, RBBP4, PTBP3, AKR1C1,
PLPP1, HLA-DOB, SENP6, RPS24, RELB, METAP2, RPS3, HNRNPC, HSPA4, LTA, SUMO3, GTF2A2, PFDN4, SSR2, ATP6V1G1, CD58, CCT6B, MYNN, HPSE2, UXT, RPL15, TRAF1, PPP4R3A, CCR7, PLEKHF2,
OARD1, KPNA3, IL21

Gene list: BRD-K48029682
